Organism: Mus musculus
Source: KnockTF
Method: differential expression after knockdown or knockout of a transcription factor or cofactor; direction is not given

Most changed genes, in the source's order (200):
Acot3, Cyp4a14, N4bp2l1, Cyp26a1, Orm3, Paqr9, Cyp17a1, Cish, Fads6, Ube2c, Olig1, Akap12, Akr1b7, Bmper, Ppara, Adh6-ps1, Ethe1, Tmem87a, Foxa2, Gadd45a, Slc22a7, Vnn1, Hlf, Chac2, Dbp,
Cth, Gdf15, Akr1d1, Slc26a1, Btg2, Serpina4-ps1, Irgm2, 1810053B23Rik, Ubxn2a, Tgif1, 4931408D14Rik, Tars3, Susd1, Fgf21, Tmtc2, Ppl, Clmb, Pcp4l1, Abca8a, Degs1l, Nufip1, Tagln, Cd163, Mnat1, Clec2d,
C730036E19Rik, Akr1c12, Orm2, Acnat2, Grpel2, Mki67, Rbp1, Taf1a, Phf1, Fitm2, Usp2, Nlrp12, Cenpm, Acot2, Myom1, Ctf1, Hsd3b5, Egr1, Gal3st1, Nr1i3, Ttc39a, Adcy6, Fgf1, Inhbe, Plcxd2,
Igtp, Cidec, Pycr3, Avpr1a, Cyth4, Plce1, Slc43a1, Fbxo31, Hook2, Tbx2, Pla2g4a, Cox6b2, B2m, St3gal1, Snrpd1, Thrsp, Aqp8, Fos, St3gal5, 2610306M01Rik, Nos3, Ehhadh, Cxcl13, Pold4, Gstm6,
Trim13, Pcmtd2, Slc16a6, Ly96, Ppp1r14a, Chka, Elovl3, Cyp2b10, Tsku, Setd4, Ugt2b37, Arhgef16, Npc1, Prtn3, Grem2, Ampd3, Ankrd27, Npy, Isyna1, Pex11a, Keg1, Cpox, Mcee, Hal, Ptgr1,
Crat, Pole, Cxcl14, Vps45, Irf2, Rrp15, Sohlh2, Tspyl2, Cdk1, Gins4, Ckb, Clec4a3, Ccne1, Zfp647, Nfe2l2, Per2, Zfyve9, Dcxr, 4933436E23Rik, Lcmt2, Prdm6, Pllp, Reck, Ripk3, Robo4,
Zfp524, Fahd1, Edc3, Cyp2d13, 6030498E09Rik, Zng1, Dusp1, Tg, Nit2, Arrdc3, Cbs, Hsd3b2, Lipg, Ccl5, Tmem184a, Eeig1, Rnaseh2a, Nme5, Adss1, Plekhg5, Il17rb, Mthfd1l, Tm4sf20, Gstm5, Hsdl2,
Cadm4, Atp4a, Creld1, Mx2, Paqr7, Onecut2, Abhd6, Nlk, G6pc1, Fst, Fbxl12, Camk2n1, Aurkaip1, Mthfd2, Adh7, Slc35e3, Capns1, Lpin1, Tmem41a, Foxa1, Kdr, Pemt, Ablim3, Gpr155, St3gal4

Perturbed factor: Klf6 (DataSet_11_068)
